Organism: Homo sapiens
Source: Enrichr library LINCS L1000 Chem Pert
Set type: genes differentially expressed after treatment with a drug or compound
Resource: https://clue.io/

Up-regulated or higher (108):
- EFCAB11 (EF-hand calcium binding domain 11)
- C6orf62 (chromosome 6 open reading frame 62)
- H2BC4 (H2B clustered histone 4)
- ATP6V0E2 (ATPase H+ transporting V0 subunit e2)
- DCT (dopachrome tautomerase)
- PSEN1 (presenilin 1)
- KRT16 (keratin 16)
- LDB3 (LIM domain binding 3)
- ATP11A (ATPase phospholipid transporting 11A)
- ADAMTS7 (ADAM metallopeptidase with thrombospondin type 1 motif 7)
- ATXN10 (ataxin 10)
- C1orf116 (chromosome 1 open reading frame 116)
- CCDC59 (coiled-coil domain containing 59)
- GZMA (granzyme A)
- CACNG5 (calcium voltage-gated channel auxiliary subunit gamma 5)
- PSIP1 (PC4 and SRSF1 interacting protein 1)
- BIN1 (bridging integrator 1)
- C1D (C1D nuclear receptor corepressor)
- ITGB6 (integrin subunit beta 6)
- TAF1A (TATA-box binding protein associated factor, RNA polymerase I subunit A)
- AK2 (adenylate kinase 2)
- CCND2 (cyclin D2)
- EPB41L2 (erythrocyte membrane protein band 4.1 like 2)
- UBQLN2 (ubiquilin 2)
- REG1CP (regenerating family member 1 gamma, pseudogene)
- NBR1 (NBR1 autophagy cargo receptor)
- UBE2C (ubiquitin conjugating enzyme E2 C)
- CRKL (CRK like proto-oncogene, adaptor protein)
- HTATSF1 (HIV-1 Tat specific factor 1)
- ACTL8 (actin like 8)
- ELF5 (E74 like ETS transcription factor 5)
- PRKCI (protein kinase C iota)
- ITPR1 (inositol 1,4,5-trisphosphate receptor type 1)
- CACNG4 (calcium voltage-gated channel auxiliary subunit gamma 4)
- REEP4 (receptor accessory protein 4)
- HLA-DRA (major histocompatibility complex, class II, DR alpha)
- SHB (SH2 domain containing adaptor protein B)
- BTD (biotinidase)
- HMGA2 (high mobility group AT-hook 2)
- API5 (apoptosis inhibitor 5)
- POLR1C (RNA polymerase I and III subunit C)
- NABP1 (nucleic acid binding protein 1)
- FAM149B1 (family with sequence similarity 149 member B1)
- NPEPL1 (aminopeptidase like 1)
- EI24 (EI24 autophagy associated transmembrane protein)
- P4HA2 (prolyl 4-hydroxylase subunit alpha 2)
- NCR3 (natural cytotoxicity triggering receptor 3)
- EDA (ectodysplasin A)
- PKLR (pyruvate kinase L/R)
- PODNL1 (podocan like 1)
- SZRD1 (SUZ RNA binding domain containing 1)
- ARL2BP (ARF like GTPase 2 binding protein)
- ITGB5 (integrin subunit beta 5)
- SLC17A7 (solute carrier family 17 member 7)
- ATP1A1 (ATPase Na+/K+ transporting subunit alpha 1)
- HFE (homeostatic iron regulator)
- MAP2K2 (mitogen-activated protein kinase kinase 2)
- PTPRF (protein tyrosine phosphatase receptor type F)
- CD44 (CD44 molecule (IN blood group))
- EPAS1 (endothelial PAS domain protein 1)
- DYSF (dysferlin)
- CD4 (CD4 molecule)
- ACKR4 (atypical chemokine receptor 4)
- FOXF1 (forkhead box F1)
- HEMK1 (HemK methyltransferase 1, mitochondrial release factors N(5)-glutamine)
- JPT2 (Jupiter microtubule associated homolog 2)
- ARL4C (ARF like GTPase 4C)
- KLK3 (kallikrein related peptidase 3)
- CA14 (carbonic anhydrase 14)
- CD6 (CD6 molecule)
- PNP (purine nucleoside phosphorylase)
- SORBS3 (sorbin and SH3 domain containing 3)
- GABRB2 (gamma-aminobutyric acid type A receptor subunit beta2)
- DDX60 (DExD/H-box helicase 60)
- AMDHD2 (amidohydrolase domain containing 2)
- TAOK1 (TAO kinase 1)
- PAX8 (paired box 8)
- GCAT (glycine C-acetyltransferase)
- FOXC2 (forkhead box C2)
- BCL7C (BAF chromatin remodeling complex subunit BCL7C)
- NPM1 (nucleophosmin 1)
- RHOV (ras homolog family member V)
- ARID5B (AT-rich interaction domain 5B)
- GPR107 (G protein-coupled receptor 107)
- GRM5 (glutamate metabotropic receptor 5)
- ODR4 (odr-4 GPCR localization factor homolog)
- DR1 (down-regulator of transcription 1)
- RNF167 (ring finger protein 167)
- UGCG (UDP-glucose ceramide glucosyltransferase)
- TAF1D (TATA-box binding protein associated factor, RNA polymerase I subunit D)
- AQP1 (aquaporin 1 (Colton blood group))
- RAB3GAP2 (RAB3 GTPase activating non-catalytic protein subunit 2)
- DCAF11 (DDB1 and CUL4 associated factor 11)
- LAP3 (leucine aminopeptidase 3)
- LRPAP1 (LDL receptor related protein associated protein 1)
- HOMER2 (homer scaffold protein 2)
- FGF5 (fibroblast growth factor 5)
- KIF5C (kinesin family member 5C)
- RAD50 (RAD50 double strand break repair protein)
- SPEN (spen family transcriptional repressor)
- CEP104 (centrosomal protein 104)
- CALU (calumenin)
- HCFC2 (host cell factor C2)
- ANKRD10 (ankyrin repeat domain 10)
- DNAAF2 (dynein axonemal assembly factor 2)
- MEIS3P1 (Meis homeobox 3 pseudogene 1)
- EGF (epidermal growth factor)
- MTMR7 (myotubularin related protein 7)

Down-regulated or lower (84):
- CWH43 (cell wall biogenesis 43 C-terminal homolog)
- COPB2 (coat protein complex I subunit beta 2)
- CUL3 (cullin 3)
- GABRR2 (gamma-aminobutyric acid type A receptor subunit rho2)
- ATP6V1D (ATPase H+ transporting V1 subunit D)
- VCAN (versican)
- EFNB1 (ephrin B1)
- NR0B1 (nuclear receptor subfamily 0 group B member 1)
- BMP2K (BMP2 inducible kinase)
- SNCA (synuclein alpha)
- NUP133 (nucleoporin 133)
- HOXD11 (homeobox D11)
- CABP5 (calcium binding protein 5)
- ELP4 (elongator acetyltransferase complex subunit 4)
- ABCF3 (ATP binding cassette subfamily F member 3)
- APOL3 (apolipoprotein L3)
- ARHGAP25 (Rho GTPase activating protein 25)
- CLASP2 (cytoplasmic linker associated protein 2)
- NR0B2 (nuclear receptor subfamily 0 group B member 2)
- MTCL1 (microtubule crosslinking factor 1)
- BHLHE40 (basic helix-loop-helix family member e40)
- CR2 (complement C3d receptor 2)
- DAPK1 (death associated protein kinase 1)
- AGER (advanced glycosylation end-product specific receptor)
- STAT5B (signal transducer and activator of transcription 5B)
- RBM15B (RNA binding motif protein 15B)
- TRIM2 (tripartite motif containing 2)
- C2orf72 (chromosome 2 open reading frame 72)
- APOBEC3G (apolipoprotein B mRNA editing enzyme catalytic subunit 3G)
- CD320 (CD320 molecule)
- KNG1 (kininogen 1)
- HNRNPH2 (heterogeneous nuclear ribonucleoprotein H2)
- BMAL1 (basic helix-loop-helix ARNT like 1)
- CRK (CRK proto-oncogene, adaptor protein)
- CNOT4 (CCR4-NOT transcription complex subunit 4)
- CTSD (cathepsin D)
- KAZN (kazrin, periplakin interacting protein)
- PDLIM1 (PDZ and LIM domain 1)
- NR2E3 (nuclear receptor subfamily 2 group E member 3)
- H2BC8 (H2B clustered histone 8)
- CRISP3 (cysteine rich secretory protein 3)
- ZNF451 (zinc finger protein 451)
- DSP (desmoplakin)
- CENPC (centromere protein C)
- FRMPD4 (FERM and PDZ domain containing 4)
- TOP2A (DNA topoisomerase II alpha)
- AGGF1 (angiogenic factor with G-patch and FHA domains 1)
- ASB4 (ankyrin repeat and SOCS box containing 4)
- CHST3 (carbohydrate sulfotransferase 3)
- YIPF1 (Yip1 domain family member 1)
- INF2 (inverted formin 2)
- AMACR (alpha-methylacyl-CoA racemase)
- FBXL6 (F-box and leucine rich repeat protein 6)
- GSDME (gasdermin E)
- CLEC1B (C-type lectin domain family 1 member B)
- HSD17B12 (hydroxysteroid 17-beta dehydrogenase 12)
- EML3 (EMAP like 3)
- B3GALT1 (beta-1,3-galactosyltransferase 1)
- PVR (PVR cell adhesion molecule)
- CES3 (carboxylesterase 3)
- GAPDH (glyceraldehyde-3-phosphate dehydrogenase)
- BRD4 (bromodomain containing 4)
- RETREG2 (reticulophagy regulator family member 2)
- FRS2 (fibroblast growth factor receptor substrate 2)
- PAK6 (p21 (RAC1) activated kinase 6)
- AMZ2 (archaelysin family metallopeptidase 2)
- FH (fumarate hydratase)
- ASB8 (ankyrin repeat and SOCS box containing 8)
- CLTC (clathrin heavy chain)
- CACYBP (calcyclin binding protein)
- RPL39L (ribosomal protein L39 like)
- EDNRA (endothelin receptor type A)
- IGHM (immunoglobulin heavy constant mu)
- CRY2 (cryptochrome circadian regulator 2)
- TP53 (tumor protein p53)
- CHD3 (chromodomain helicase DNA binding protein 3)
- RFX5 (regulatory factor X5)
- GPD2 (glycerol-3-phosphate dehydrogenase 2)
- ING1 (inhibitor of growth family member 1)
- RUVBL1 (RuvB like AAA ATPase 1)
- ELK4 (ETS transcription factor ELK4)
- CASP7 (caspase 7)
- AKAP13 (A-kinase anchoring protein 13)
- CPA4 (carboxypeptidase A4)

Set: CPC010 PC3 24H-homoharringtonine-10.0
